# GSE95685 4 V 3 TCPOBOP MOUSE

Organism: Mus musculus
Source: Enrichr library RummaGEO DrugPerturbations 2025
Set type: genes differentially expressed after treatment with a drug or compound
Resource: https://rummageo.com/

Up-regulated or higher (480):
Anpep, Gadd45a, Cox4i1, Cox5b, Apoa1, Sfmbt1, Hcrtr2, Zkscan7, Ndufa10, Adgrl3, Meig1, Trdmt1, Rps14, Pgam1, Klhl29, Rps25, Zkscan1, Polr2e, Gpihbp1, Ace, Rnf185, Fzd1, Cpn2, Dnajb12, Il5,
Farp1, Rpl14, Gpr107, Eif3d, Bcam, Prdx5, Nop2, Slc25a51, Enpp6, Zfp768, Arhgap36, Erln, Adcyap1, Nherf1, Ugdh, Atg16l2, Abcg2, Npm3, FTL, Lrfn4, Lsm4, Nle1, Slc35g1, Ddx54, C8b,
Mical2, Plec, Med29, Nol6, Coa5, Zyg11a, Fbln1, Mall, Vsig10l, Cox6a1, Rpl8, Aldh2, Hddc3, Dnase1l3, Serac1, Styxl1, Rps9, St6galnac6, Retsat, Ackr5, Fsaf1, Rad23a, Tinagl1, Rpsa, Tubb4b,
Rpl10a, Pdcd11, Cebpd, Mrap, Ccdc142, Rrp1b, Ephb2, Tufm, CYP21A2, Rerg, En2, Dohh, 2900026A02Rik, Rps15, Rpl28, Pigf, Tmem19, Galnt15, Timm10, Tomm40, Loxl1, Sema6b, Sqstm1, Herpud1, Uqcrq,
Dtx4, Adgrg1, Bri3bp, Kansl1, Tob2, Zfp36, Pes1, Map1lc3a, Zfp628, Sgk1, Clec4g, Slc37a4, Map3k6, B3galt6, Gsk3b, Slc10a3, Hmgn5, Abcf2, Usp10, Adpgk, Eppk1, Rpl23a, Rpl11, Eif3h, Ampd1,
Trmt44, Cish, Nhsl1, Extl3, Tmem109, Lgalsl, Pkdcc, Fam3d, Rpl35, H6pd, C6, Tmem204, Scx, Cdc25c, Rps10, Got2, Uqcr10, Gsn, Cox8a, pc, Slc45a3, Pex14, Rab5if, Lyrm7, Ccn2,
Tmem88, Rnasek, Ruvbl2, Wars1, Epas1, Rplp2, Rps5, Eif3i, Mgst1, Klf2, Pfkfb3, Pdha1, Fmod, Cluh, CYP2F1, Jund, Prelid3b, Ipo4, E2f4, Ablim3, Scara5, Rpl36, Adamtsl2, Trp53inp1, Ramp2,
B2m, Sdc4, Cyp7b1, Flt4, Myl9, Zfp319, Capzb, Slc10a6, Crtap, Clpp, Gfer, Utp4, Igfbp7, Bysl, Samm50, Pim3, TP63, Tshb, Pycr3, Apex1, Rack1, Tenm1, Cyp26a1, Rpl41, Micall1,
Fads6, Slc7a2, Gpr146, Plpp1, Ifrd2, Zfp593, Il15ra, Pard3b, Kti12, Grhpr, Foxa1, Hgh1, Ccdc3, Erlin1, Zfp445, Emc10, Ndufb9, Tat, G6pdx, Ndufa1, Cabyr, Ciao1, Lpin1, Rrp15, Slc35e3,
Stim1, Cfl1, Flt3, Gpaa1, Mrpl57, Mal2, Vstm4, Timm8a1, Dpy19l3, Gm527, Mbd3, Nr6a1, Vti1a, Aldoa, Insc, Ecm1, Nip7, Mrps23, Rps3, Cebpb, Mdh2, F13a1, Tmem59, Ncln, Sp8,
Gpc1, Clptm1, Tomm5, Gadd45b, Atp5me, Rps21, Rimbp2, 2510039O18Rik, Mrto4, Caps2, Maff, Pusl1, Ankrd33b, Pitx3, Klf13, Ap2a1, Adcy8, Alas2, Plxna1, Adrm1, Ntmt1, Zfp217, Cox5a, Cyc1, Rps27a,
Ttc39c, Clu, Gcnt4, Fam107a, Wdr46, Psmb3, Nedd9, Cad, Rlf, Tpm2, Zxdc, Col6a2, Serpina12, Prps1l1, Etfbkmt, Hilpda, Tie1, Atp5po, Tagln, Ctsl, Exosc8, Nucks1, Slc3a2, Mip, Eef1d,
Adamts15, Pik3c2g, Rps11, Ltbr, Bcl2l1, Peak1, Irf2bpl, Zbtb7a, Gucd1, Odc1, Dennd2b, Fmn2, Bhlhe40, Spart, Sf3b4, Mydgf, Ndufb5, Cdhr5, Eng, Glrx, Polr1b, Trio, Rpl7a, Mybbp1a, Rplp0,
Iars1, Phb2, Acox3, Nop56, Rpl13a, Esam, Itga2, Myc, Mul1, Lrp10, Tle3, Gpn2, Dag1, Vps37b, Dxo, Simc1, Oplah, Eif4ebp3, Slc38a2, Gadd45g, Rps8, Sh3bp2, Ube2g2, Midn, Bop1,
Smpd1, Acox2, Gja4, Hebp2, Gltpd2, Fam171a2, Nol9, Ucp2, Rpl13, Il6ra, Xkr4, Mims2, Uqcr11, Dcaf12, Slc38a12, Ogn, Peg10, Comt, Rbbp8, Xk, Klhl21, Dnaja3, Mocs1, Gfod1, Eef2,
Pwp2, Mad1l1, Ddx24, Uqcrc1, Acta2, Prag1, Fetub, Eif3f, Tmc7, Fuca1, Emc8, Fbxo31, Tsku, Rpl12, Mmp8, Samd4b, Lama3, Raver1, Atg2b, Prpf19, Ilf2, Alas1, Tspan14, Tmem115, Cdh15,
Hp, Pptc7, Eif4h, Htra1, Rag2, Slc15a5, Rhbdd2, Abhd15, Mgp, Arf3, Eps8l3, Pcolce, Aqp1, Rplp1, Adamts18, Slc25a37, Xirp1, Pgp, Cavin1, Elovl3, Map2k2, Mtch2, Rps17, Cnn1, Fitm1,
Rps29, Xpo5, Thrsp, Cdc42ep1, Rpl37a, H3-3B, Ergic1, Kctd15, Itprip, Anxa1, Lmod2, Taf1d, Slc49a4, Rpl39, Slc39a11, Crip2, Rpl18a, Ears2, Ccdc86, Ppan, Itgb3, Stbd1, Vcl, Slc61a1, Cdc34,
Pi16, Eif5a, Trib1, Rpl23, Acaa2, Tmem271rt, Gprc5a, Nop16, Cyp26c1, Shroom1, Fth1, Timm13, Calhm4, Rpl32, Pla2g12a, Ctsd, Slc25a47, Efna3, Spry1, Glrx5, Grb2, Scp2, Slc25a39, Eif2b2, Rarres1,
Hspa14, Vtn, Pgls, Msantd7, Ddx39b

Down-regulated or lower (223):
Ferry3, Prss48, Tspan1, Tshr, Cenpf, Rnd1, Haus8, Prlr, Jakmip2, ZNF782, Samd15, Prdm11, Stx19, Ski, Prdm10, Psmb11, Cyp4x1, Runx1t1, Pcp4l1, Ccdc62, Insig1, Rfx5, Prom1, Ssbp2, Ccdc138,
Alpk2, Acss3, Lipg, Tenm3, F13b, Cc2d2a, Mmp12, Slc23a2, Six1, Dcx, Ptcra, SLC35E2B, Ppargc1a, Grk4, Rigi, Hao2, Ccdc184, Nr2f2, Eef1akmt2, Tbx3, Tmc1, Stap1, Cndp1, Otud7b, Acad9,
Tnfrsf14, Stx11, Muc6, Sorbs1, Mrpl48, Amigo2, Ccdc181, Arhgap29, Abcd2, Lrp2bp, Mad2l1, Fmo3, Nudcd1, Tprkb, Fgf6, Ghrl, Ptgds, G0s2, Usp4, Myom2, Ap1s3, Apba1, Wnt5b, Pclaf, Churc1,
Sall1, Unc13d, Asb13, Igf2bp1, Ccdc34, Kank1, Ercc5, Tstd1, Ppef1, Banp, Sass6, Ern2, Dennd2d, Alg11, Creb5, Tlr3, Bbs12, Fgd4, Triml1, Acsl3, Blnk, Tex9, Cdr2, Ift25, Ank2,
Ube2e2, Rorb, Tnfaip2, Sepsecs, Prim2, Ikbke, Mab21l2, Iqcb1, Ccdc163, Aida, Traf5, Msantd2, Prom2, Dnah1, Ntn3, Or2d2, Zup1, Dipk1c, Lyrm4, Dgcr8, Decr2, Cox14, Nmi, Ubash3a, Cox7b2,
Arl3, Adamts6, Gimap1, Sv2c, Pi4k2b, Brca1, Cyp17a1, Fbxo43, Chd2, Pax6, Vrk1, Birc2, Pycr1, Tdp2, Plppr4, Neil2, Gimap8, Pygo1, Zmat1, Stambpl1, Psmb8, Cfap210, Megf11, Gpr26, Depp1,
Ca8, Chac2, Neurl3, Usp18, Nxpe2, Sybu, Irf5, Uchl5, Slc16a5, Mei4, Mx1, Nr1h4, Fmo4, Nr1i3, Madd, Acot6, Mreg, Cenpl, Mcmdc2, Dlx6, Sfxn4, Rsph4a, Mmd, Fmo1, Nipal1,
Cfap90, Pif1, Abra, Ermap, D130043K22Rik, Ankub1, Phldb2, Slc39a2, Sytl5, Insyn2a, Tbata, Sc5d, Cdkl3, Tbc1d19, Polg2, Cited2, Npffr1, Myh8, Greb1l, Rep15, Mthfs, Slc25a27, Lhcgr, Shcbp1, SLX1A,
Hdx, Nkx2-1, Phf19, Gramd1c, Kl, Zfp488, Chek2, Grpel2, Nkapl, Rbl1, Tgm1, Dlg4, Stmp1, Il18, Zfp696, Nit2, Irak1bp1, Maob, Acbd5, Evc2, Spink5, Ccdc82, Trim24

Study: GSE95685
